Set: BRD-A79768653_sirolimus_H1299_6.0_h_10.0_um
Species: Homo sapiens
Database: Harmonizome dataset LINCS L1000 CMAP Signatures of Differentially Expressed Genes for Small Molecules
Set type: small molecule perturbation
Association: gene-small molecule associations by differential expression of gene following small molecule perturbation
Measurement: gene expression by L1000 assay

Increased expression (84):
DDIT4, ASS1, WDTC1, XPOT, NQO1, PSAT1, PEG10, SORD, SARS1, LCN2, DCN, SLC7A11, 1060P11.3, CTH, AEBP1, CDK6, MDK, HMOX1, C5AR1, HSPA1A, CD55, PPP2R5E, LY96, KLK10, TRIB3,
BTG1, PCK2, XBP1, CHAC1, LGALS8, COL1A1, BGN, SLC3A2, HSPA6, KDM5D, CBS, ARHGEF2, SLC7A7, CEBPB, PHGDH, GULP1, RGS4, SULF1, KDM5B, CYP1B1, CRISP3, EVI2B, ASPN, MAN1A1, ORC1,
NUPR1, COMP, NEAT1, COL5A2, POLD4, WARS1, PLA2G2A, ME1, PYCARD, COL5A1, ITGAM, ATF3, WNK1, MARS1, S100A9, SLC7A1, S100A8, SERPINB1, LTBP1, CXCL8, TXNRD1, TSPAN8, MAFB, NID2, DDIT3,
PIR, PLXNB2, CFD, F13A1, SFRP4, SERPINE1, NRIP1, ATF4, AARS1

Decreased expression (53):
- MSH6 (mutS homolog 6)
- MRPS28 (mitochondrial ribosomal protein S28)
- IGHM (immunoglobulin heavy constant mu)
- H4C3 (H4 clustered histone 3)
- MYBL1 (MYB proto-oncogene like 1)
- GRAMD2B (GRAM domain containing 2B)
- STAT1 (signal transducer and activator of transcription 1)
- MAP7 (microtubule associated protein 7)
- KIF20A (kinesin family member 20A)
- CD9 (CD9 molecule)
- TAP1 (transporter 1, ATP binding cassette subfamily B member)
- ASPH (aspartate beta-hydroxylase)
- ATP6V1D (ATPase H+ transporting V1 subunit D)
- RGCC (regulator of cell cycle)
- SCGB1D2 (secretoglobin family 1D member 2)
- TSC22D2 (TSC22 domain family member 2)
- OXTR (oxytocin receptor)
- NT5DC2 (5'-nucleotidase domain containing 2)
- FEN1 (flap structure-specific endonuclease 1)
- GBP1 (guanylate binding protein 1)
- RRP8 (ribosomal RNA processing 8)
- EMX2 (empty spiracles homeobox 2)
- CLIC4 (CLIC family member 4)
- TXNDC9 (thioredoxin domain containing 9)
- ATP6V1H (ATPase H+ transporting V1 subunit H)
- KRT7 (keratin 7)
- FHL1 (four and a half LIM domains 1)
- CKS2 (CDC28 protein kinase regulatory subunit 2)
- GBE1 (1,4-alpha-glucan branching enzyme 1)
- ADRB2 (adrenoceptor beta 2)
- SNRPG (small nuclear ribonucleoprotein polypeptide G)
- PCNA (proliferating cell nuclear antigen)
- HCP5 (HLA complex P5)
- SRC (SRC proto-oncogene, non-receptor tyrosine kinase)
- HLA-C (major histocompatibility complex, class I, C)
- PGAM1 (phosphoglycerate mutase 1)
- CLU (clusterin)
- LDHB (lactate dehydrogenase B)
- ISG15 (ISG15 ubiquitin like modifier)
- CPNE3 (copine 3)
- EIF5B (eukaryotic translation initiation factor 5B)
- RFTN1 (raftlin, lipid raft linker 1)
- IFITM3 (interferon induced transmembrane protein 3)
- SCGB2A2 (secretoglobin family 2A member 2)
- BAD (BCL2 associated agonist of cell death)
- ENPP2 (ectonucleotide pyrophosphatase/phosphodiesterase 2)
- CA2 (carbonic anhydrase 2)
- PLCB4 (phospholipase C beta 4)
- MRPL15 (mitochondrial ribosomal protein L15)
- CD59 (CD59 molecule (CD59 blood group))
- PSMB8 (proteasome 20S subunit beta 8)
- ITGA6 (integrin subunit alpha 6)
- HLA-B (major histocompatibility complex, class I, B)
